Gene set: Targets Cdk12 Zr-75-30 Breast GSE117523 1
Species: Homo sapiens
Database: Enrichr library RNAseq Automatic GEO Signatures Human
Study: GSE117523
Set type: genes differentially expressed between conditions of a GEO RNA-seq study

Up-regulated or higher (250):
IL1R1 SCOC ITPRIPL2 FLNC C4A ATP1B3 PGM1 SLC2A10 KYNU TRAF5 KCNIP3 NSUN7 ZNF571 CYBRD1 TLR5 TTLL3 CD74 EPOP SLC4A8 ADCY10P1 CES3 SNHG32 NFATC4 RAB29 RNASE4
HSPBAP1 B2M TRMT5 USP40 HLA-DRA FLOT1 ST6GAL1 TSGA10 TMEM38A TSPYL2 ZNF382 FBP1 N4BP2L1 ZMYM2 TLCD2 HEMK1 COL7A1 ZNF84 SEPHS2 BTN2A2 TRMT1L NEK9 IL17REL SARM1 ANKRA2
BPIFB1 TBX2 CYP1B1 CFB ATP6AP1L ZNF331 COXFA4L3 CASP9 MUC1 ADSS1 H6PD LIG4 SYT12 HOXB7 MR1 HELQ TNXB HMGCS2 UNC119B CLGN TCERG1L ACADM UAP1L1 SLC4A5 ALPK1
AVIL RHOU COQ5 ZNF441 CYGB INPP5J ZNF12 FOXN3 CAPN3 POLN PURA GSDMB NRSN2 PDCD4 ZNF540 MAPT LPCAT1 PFKM SUSD4 CEACAM6 CSTF3 CRABP2 XBP1 CDK12 RP11-468E2.1
CATSPERB C2 BMAL1 DIO1 HGD ZNF204P STRC PRKAB2 MIS12 COL1A1 ABCC12 H1-0 RHOV SNAPC1 TM4SF1 NKPD1 ATP2A3 GSTA4 SAMD12 ATG16L2 NSMCE3 F7 NR1D2 PTP4A1 MAP3K12
ZNF844 DMKN LDLRAD1 ADNP2 AK4 GYG2 AXL SCIN BEX4 RINL PLIN2 PIGR PPP1R1B MDK CYP21A2 CREBRF DNHD1 SMOC2 ELAPOR1 ZNF37A DDIT3 TACC1P1 PLEKHG2 KRCC1 C1RL
NR4A2 HOXB2 ZNF594 CDNF LCN2 CDKL3 EPM2AIP1 POLK PIM3 LASP1NB C19orf38 NAPB ZNF555 CYP4V2 ZFR CBR1 ZNF615 AMY2B UBR5 RAB8B CEP68 NR1H3 ZKSCAN1 LRRN1 LMOD1
SALL2 C1QTNF6 MBTD1 SCGB1D2 ZNF554 LCA5 KLHL24 ZNF585A LARP6 UNC5A ZMYND8 TFPI IQCB1 AMZ2 CERS4 PLIN1 PPP1R10 ALDH2 RRM2B FAM114A1 HSPA2 C17orf67 GCHFR RP11-159D12.5 PPP1R15A
SUSD3 TXNIP CRISP3 LTA CYP21A1P FAIM2 IGFBP4 ANO1 SV2A PHF21A LRRC32 GLYATL3 MOBP ZKSCAN8 GLYATL1 RASA4 PSG4 CFAP43 MXRA8 PRAME GCNA SEMA6B KHDC4 CBX4 LINC00431
CYP1A1 HOXB3 ZNF189 ODC1 CFAP53 HPX CCNG2 BIN2 UBR1 RPP25 BCL2L11 IFITM10 SPOCD1 RP11-96C23.11 RRAGD ALDH3B1 B4GALNT2 SKAP1 TCFL5 DIO2 CEACAM5 RASD2 TNNT2 IL11RA ZNF774

Down-regulated or lower (250):
ABAT, AC004057.1, AC006011.4, ACTB, ACTN4, ADGRF1, AKT3, AMOTL2, ANGPT1, ANK2, ANXA1, ANXA3, ASL, ATF5, BCAR3, BPGM, BRINP3, C1orf116, C9, CACNG4, CADM2, CALD1, CAPN2, CAPNS1, CCL2,
CCN1, CCND1, CDC42EP3, CDH18, CFTR, CH507-9B2.1, CHL1, CLTB, CMPK2, CNKSR2, COL12A1, COL14A1, CRIM1, CRYAB, CSMD3, CSRP1, CTNNA3, CTNND1, CX3CL1, DACH1, DAPP1, DDX60, DIAPH3, DKK1, DNAH7,
DOCK5, DPP3, DROSHA, DTNA, DUSP5, DYNC2H1, ECM1, EDN1, EHD1, EIF3C, EIF4G2, ENC1, ENSA, EPHA3, EXT1, F5, FAT1, FAT4, FDPS, FMOD, FN1, FREM2, FSTL5, FUS, FYB1,
GALNT10, GALNT18, GBP3, GPC6, GPRC5A, GRAMD2B, GRIA2, GRID2, HELZ2, HERC6, HGH1, HHIPL2, HMCN1, HOXC13, HSPB1, IFI6, IFIT1, IKBKE, INHBB, INPP4B, IPO4, IQGAP3, IRF9, ISG15, ITGB4,
JUN, KCNK2, KCNT2, KIF1C, KLF6, KLHL1, KRT16, KRT4, KRT80, LAMC2, LAP3, LASP1, LDLR, LGALS3BP, LIF, LOXL1, LRP1B, LRRK2, LTB, LTBP1, LUZP2, MACC1, MATN2, MCM4, MGLL,
MGP, MSMO1, MT-ATP6, MT-CO3, MT-CYB, MT-ND1, MT-ND2, MT-ND3, MT-ND4, MT-ND4L, MT-ND6, MT2A, MTATP6P1, MTND1P23, MTRNR2L1, MX1, MYC, MYH9, MYL12A, MYL12B, MYL6, MYOF, NDC1, NEDD9, NELL2,
NRP1, NRXN1, NTN4, NXN, OAS1, OAS2, OAS3, OASL, PCDH17, PDGFB, PFN1, PGM3, PHB1, PHLDA1, PKHD1L1, PLCE1, PLEKHS1, PLK2, PLSCR1, PMEPA1, POLR2J, PREP, PRKG1, PRSS23, PTPRB,
PTPRC, PTPRD, PTPRK, PXN, RAB32, RAC1, RANGAP1, RAP2B, RBMS3, RHOB, RIGI, RNF31, ROBO1, ROBO2, RP11-512M8.5, RSAD2, S100A10, S100A11, S100A16, SAMD4A, SCCPDH, SCGB2A2, SDC1, SDC2, SDC4,
SEMA3C, SERTAD4, SI, SLC30A8, SLC52A2, SLC5A6, SMAD6, SMARCB1, SPINK5, SPINT1, SPNS2, SPRY4, SPTSSB, SQLE, STAT1, STS, TACSTD2, TAGLN2, TAP1, TAX1BP3, TENM1, TENM3, TGFB2, TGFBI, THBS1,
THSD7B, TLE1, TMSB4X, TNC, TNF, TNFSF18, TNS3, TP63, TPBG, TRIM29, TRPM4, TTC9, TUBA1A, TUBA1B, TUBA1C, TUBB, TUBB4B, TYRP1, UGDH, USP54, VGF, WDR77, WNT7B, ZNF689, ZPLD1
